# GSE179002_2_v_7_caprin1_mouse

Organism: Mus musculus (genes given as human orthologs)
Source: Harmonizome dataset RummaGEO Gene Perturbation Signatures
Set type: gene perturbation
Association: gene-gene perturbation associations by differential expression of genes across RNA-seq samples from NCBI GEO
Measurement: gene expression by RNA-seq

rna seq wt 0h rep embryonic stem cells (escs) alpha amanitin time escs vs rna seq caprin1 ko clone 4h rep 1 embryonic stem cells (escs) alpha amanitin time caprin escs (RummaGEO, )

Increased expression (1052):
ABHD5, ACADL, ACBD3, ACOT9, ACTB, ACTR2, ADAM10, ADAM19, ADAMTS9, ADH7, AEBP1, AFF1, AGA, AHCTF1, AHNAK, AKAP12, AKAP8, AKT1S1, ALDH1L2, AMOT, AMOTL2, ANKH, ANKRD1, ANKRD12, ANKRD33B,
ANKRD44, ANO6, AP3S1, APBB1IP, API5, APOBR, AQP8, ARCN1, ARF1, ARF4, ARFIP1, ARHGAP21, ARHGAP31, ARHGEF26, ARHGEF5, ARL1, ARL8A, ARL8B, ARPC2, ARPC3, ASAH1, ASCC3, ATF1, ATF3, ATF4,
ATF5, ATF6, ATG14, ATP13A3, ATP1A1, ATP1B1, ATP6AP1, ATP6AP2, ATP6V0C, ATP6V1C1, ATP6V1D, ATP6V1H, ATXN2L, ATXN7, AVPR1A, AZIN1, B2M, B4GALT1, B4GALT6, BAG5, BCL10, BCL2L15, BCLAF1, BDKRB2, BEND3,
BFAR, BGN, BHLHE40, BHLHE41, BLTP3B, BLZF1, BMAL1, BMI1, BMP2, BMP2K, BMP6, BMPER, BPTF, BRD1, BRD10, BRD2, BRIP1, BST2, BTBD10, C10orf88, C1orf116, C1QTNF2, C3orf52, CA12, CA2,
CA8, CAB39, CACNA1D, CACUL1, CALB1, CALM1, CALR, CALU, CAMSAP2, CANX, CAPN7, CAVIN4, CCDC184, CCDC186, CCDC71L, CCK, CCL2, CCL20, CCN1, CCN2, CCN5, CCNL1, CCNYL1, CD164, CD28,
CD44, CD63, CD9, CDC42EP3, CDH5, CDH6, CDIPT, CDK12, CDK13, CDR2, CEMIP, CERT1, CGGBP1, CHAC1, CHMP2B, CHMP4B, CHN2, CHST15, CIMIP2A, CISD2, CITED2, CKAP4, CLCN5, CLGN, CLIC4,
CLIC5, CLINT1, CLK3, CLK4, CLMP, CLN8, CLOCK, CLTB, CLTC, CNDP2, CNTF, COBLL1, COCH, COL4A1, COL4A2, COL6A3, COLGALT1, COPB1, COPB2, COQ10B, CPD, CPEB2, CPEB4, CPED1, CPOX,
CREB3, CREBRF, CRIM1, CRLS1, CRTAP, CRYAB, CSDE1, CSF1R, CSRNP1, CSTB, CTCF, CTCFL, CTDP1, CTNNA1, CTSA, CTSB, CTSC, CTSD, CTSK, CTSL, CTSZ, CTXND1, CUBN, CUL1, CUL3,
CUL5, CWC22, CXCL16, CYP51A1, DAB2, DAP, DAZL, DBF4, DCAF13, DCDC2C, DCN, DDAH1, DDR2, DDX3X, DDX46, DDX5, DEGS1, DENND2C, DGKE, DGKH, DHRS9, DHX15, DHX33, DIO2, DKK1,
DNAJB11, DNAJB12, DNAJB6, DNAJB9, DNAJC10, DNAJC13, DNAJC21, DNAJC25, DNMT3L, DNTTIP2, DOCK10, DOCK5, DOK2, DPP4, DPP7, DPPA2, DRAM1, DSE, DUSP1, DUSP10, DUSP16, DUSP3, DUSP8, DYNC1LI1, DYRK1A,
E2F8, EBF1, EEA1, EEF1E1, EGR1, EGR2, EGR3, EHD1, EIF2AK2, EIF2AK3, EIF3A, EIF4E, EIF4G1, EIF5, ELF1, ELF3, ELK4, ELL2, ELOA, EMP2, ENC1, ENTPD7, ENTREP1, EPAS1, EPB41L3,
EPC1, EPC2, EPHA2, EPHA4, EPS8, ERBIN, EREG, ERGIC2, ERP44, ESYT2, ETF1, EVA1A, EWSR1, EXOC5, F2R, F2RL1, FABP3, FAM114A1, FAM3C, FAM76A, FAM91A1, FAP, FBLN2, FBLN5, FBXO11,
FBXO15, FBXO33, FDFT1, FECH, FERRY3, FEZ2, FGF1, FGF2, FGF7, FGFR3, FHDC1, FHIP2A, FHL2, FHL3, FLCN, FLNB, FLRT2, FLRT3, FLT1, FLVCR1, FMN1, FMR1, FNIP1, FNIP2, FOLR1,
FOSB, FOSL1, FOXA2, FOXF2, FOXJ3, FOXN2, FOXO1, FOXQ1, FRS2, FST, FTH1, FUS, FZD5, GABPA, GABRB1, GADD45G, GALNT18, GARRE1, GAS2L3, GASK1B, GATA6, GATAD2B, GCLC, GCLM, GCNT1,
GCNT2, GCSH, GDA, GDF9, GFOD1, GFPT1, GGNBP2, GHRL, GLIPR1, GLS, GLUD1, GNL3, GNPNAT1, GNPTAB, GNS, GOLGA5, GOLPH3, GOLT1B, GORASP2, GPAT3, GPD2, GPNMB, GPR149, GPR176, GPR39,
GPR50, GPX2, GPX3, GREM1, GREM2, GSN, GSTO1, GTF2H1, H1-2, H3-3B, HABP2, HAPSTR1, HAVCR2, HDAC1, HDLBP, HERPUD1, HGF, HIF1A, HKDC1, HM13, HMOX1, HNRNPA3, HNRNPAB, HNRNPC, HNRNPD,
HNRNPDL, HNRNPF, HNRNPH2, HNRNPK, HS3ST1, HSD17B12, HSD17B7, HSP90B1, HSPA5, HSPA9, HTR1B, HTR2A, HTRA1, ICOSLG, ID4, IDH1, IFI27L2, IFI30, IFIH1, IFRD1, IGFBP7, IGSF11, IKZF5, IL13RA1, IL1RAP,
IL23A, IL33, IL33R, IL6, ING3, ING5, INHBA, INO80, INO80C, INSIG1, IRAK3, IRF7, ISG15, ISLR2, ITM2B, JADE1, JAG1, JAK1, JDP2, JPH1, KATNBL1, KCMF1, KCNAB1, KCNC1, KCNE4,
KCNK13, KCNK6, KCTD12, KCTD9, KDELR2, KIF23, KIF5B, KLB, KLF10, KLF13, KLF16, KLF3, KLF4, KLF5, KLF6, KLF9, KLHL31, KLKB1, KMT2C, KMT5A, KMT5B, KPNA1, KPNA4, KRR1, KRT6A,
L1TD1, LAMA1, LAMB1, LAMC1, LAMP1, LARP1B, LARP4, LARP4B, LATS1, LATS2, LDLR, LGALS3, LGALS3BP, LGALS4, LGALS8, LGALS9, LGMN, LIFR, LIN54, LIN7C, LIN9, LIPG, LMAN1, LMNA, LMO4,
LMO7, LOX, LRATD1, LRATD2, LRIG1, LRP2, LRPAP1, LRRC58, LRRC59, LRRC8C, LTBP3, LUC7L2, LYN, LYSET, LYSMD3, MACC1, MACO1, MAFF, MAFG, MAFK, MAN1A1, MAN1A2, MAN2B2, MANF, MAP3K2,
MAPK1IP1L, MAPK8, MAPRE1, MARVELD2, MAX, MBNL1, MCUR1, ME1, MED4, MEF2A, MEGF9, MEP1B, MFAP5, MFSD1, MGAT2, MGLL, MGST3, MIA2, MICAL2, MIER3, MKRN2OS, MME, MMGT1, MMP10, MMP13,
MMP9, MNT, MOB1B, MOB3B, MOB3C, MORF4L2, MOSPD1, MPHOSPH10, MPHOSPH6, MPZL2, MSC, MSL2, MTDH, MTHFD2, MTMR10, MTMR2, MTNR1B, MYCN, MYO1C, MYO1D, MYO1E, MYO6, MYOF, MYSM1, NAA15,
NAB1, NABP1, NARS1, NDEL1, NEDD9, NEFL, NEK2, NEK7, NFIX, NFKBIZ, NGF, NIBAN1, NIBAN2, NID1, NIPAL1, NKTR, NKX6-1, NMD3, NOG, NOSTRIN, NPFFR1, NPPB, NR1D2, NR4A1, NR4A3,
NRCAM, NRG1, NRIP3, NSUN2, NT5DC3, NUCB2, NUCLEOLIN, NUFIP2, NUP153, NUP98, NUPR1, NUS1, OGFRL1, OGN, OR4K5, OSBP, OSBPL8, OSER1, OSTF1, OSTN, OXR1, P3H2, P4HB, PABPC1, PABPC4,
PACSIN2, PAG1, PAIP1, PAK2, PALM2AKAP2, PANK3, PAPPA, PAPSS2, PARD6B, PARP12, PARP14, PARVB, PATJ, PATL1, PCDH19, PCDH9, PCF11, PCGF5, PCYT1A, PDCD6, PDCD6IP, PDE8A, PDGFRA, PDHA1, PDIA3,
PDIA5, PDLIM1, PDPN, PDZK1, PECAM1, PENK, PET117, PFKFB2, PHF3, PHKG1, PHLDA1, PICALM, PIK3AP1, PIK3CB, PIK3R1, PIP4K2C, PIP4P1, PITPNA, PKN1, PKN2, PLAT, PLAUR, PLEKHF2, PLEKHH2, PLET1,
PLK3, PLOD3, PMEPA1, PNN, POLR3D, POU4F2, POU6F1, PPAT, PPIG, PPIL4, PPM1H, PPM1L, PPP1R12A, PPP1R15A, PPP1R15B, PPP1R16B, PPP1R2, PPP2R2D, PPT1, PRDM10, PRELP, PRG4, PRKAA1, PRKAA2, PRKCA,
PRKX, PRLR, PROS1, PRRX1, PRSS35, PTBP3, PTGER4, PTGS2, PTP4A1, PTP4A2, PTPN12, PTPN21, PTPN23, PTPRM, PTTG1IP, PURB, QKI, QRICH1, RAB11FIP5, RAB1A, RAB2A, RAB33B, RAB35, RAB3IL1, RAB3IP,
RAB5A, RAB7A, RAC1, RAD23B, RAI14, RANBP2, RAP1B, RAPGEF2, RAPH1, RASA2, RASGRF2, RBBP6, RBBP8, RBM15, RBM25, RBM27, RBM3, RBM39, RBM47, RCN1, REEP5, REL, RETREG1, RGS16, RGS4,
RHOA, RHOJ, RICTOR, RIOK1, RIPK1, RLIM, RMC1, RMP64, RNASE4, RNF111, RNF115, RNF146, RNF19B, RNF24, RNF4, RNF6, RNPC3, ROCK1, ROCK2, RPF1, RPIA, RPL23, RPL30, RPL5, RPN1,
RPP25, RRAGC, RRAS2, RRBP1, RSAD2, RTP4, RUNX1, RUNX2, RYBP, S100A10, S100A11, S100A4, S100G, S1PR1, SAMD9L, SAMTOR, SAP18, SASH1, SC5D, SCAF11, SCEL, SCUBE2, SDC4, SEC11C, SEC23A,
SEC24A, SEC24D, SEC31A, SEC61A1, SEC62, SEC63, SELENOS, SELENOT, SELENOW, SENP6, SERBP1, SERP1, SERPINB2, SERPINE1, SERPINF1, SERPINH1, SF1, SFPQ, SFR1, SGK1, SGK3, SGMS2, SH3GLB1, SHISA5, SHOC2,
SHTN1, SIRT1, SLC12A2, SLC13A5, SLC16A1, SLC17A5, SLC20A1, SLC25A25, SLC25A32, SLC26A1, SLC26A2, SLC30A1, SLC35E1, SLC38A1, SLC38A2, SLC39A2, SLC39A8, SLC3A2, SLC41A2, SLC44A3, SLC6A15, SLC7A1, SLC7A5, SLC7A6, SLCO2A1,
SLCO3A1, SLCO4C1, SLX1A, SMAD2, SMCR8, SMNDC1, SMURF1, SNX16, SNX2, SNX30, SNX4, SNX7, SNX9, SOD2, SORD, SOX21, SOX7, SP100, SP2, SP3, SPARC, SPECC1, SPESP1, SPHK1, SPP1,
SPRTN, SPRY2, SPTY2D1, SRF, SRGN, SRPRB, SRRM1, SRSF2, SRSF5, SRSF6, SSR1, SSR3, ST3GAL6, STAMBPL1, STAT1, STK17B, STOX2, STRN3, STT3A, STX3, SUCLA2, SURF4, SYNCRIP, SYNJ1, SYNPO2L,
SYPL1, TAB2, TAB3, TAF1D, TAF4B, TAF7, TAF7L, TANC2, TAPT1, TARS1, TATDN2, TBC1D15, TBC1D8B, TBC1D9, TBK1, TCEAL8, TCEAL9, TCERG1, TCF7L2, TEAD1, TEAD4, TENT4A, TENT4B, TENT5A, TFG,
TFPI, TFPI2, TGFBR2, THBD, THBS1, THOC1, THY1, TIMP1, TIMP2, TIMP3, TINAGL1, TLK1, TLK2, TM4SF1, TM9SF3, TMC5, TMED10, TMED2, TMED5, TMED7, TMEM120B, TMEM144, TMEM167B, TMEM245, TMEM248,
TMEM263, TMEM68, TMEM72, TMEM87A, TMF1, TMOD3, TMSB10, TNFRSF21, TNS4, TOLLIP, TOM1, TOP1, TOPORS, TOR1AIP1, TOR1AIP2, TPM3, TRAM1, TRAPPC8, TRIM2, TRIM25, TRIM36, TRIML1, TRIP11, TRMT10A, TRPM6,
TRPT1, TSC22D2, TSLIG3A, TSR1, TTC39B, TXNDC12, TXNDC5, TXNRD3, UAP1L1, UBA5, UBAP2L, UBE2D3, UBQLN2, UBXN2A, UBXN8, UCK2, UFM1, UGCG, UPF3A, USO1, USP16, USP18, USP36, USP48, USP7,
UTP15, UXS1, VAPA, VCAM1, VIT, VPS26A, VPS37C, VTCN1, WAC, WASHC2C, WASHC5, WDR1, WDR38, WDR43, WDR45, WSB1, WSB2, WTAP, WWC2, XAF1, YIPF5, YOD1, YPEL5, YRDC, YTHDC1,
YTHDF1, YTHDF3, YWHAZ, ZBTB1, ZBTB10, ZBTB2, ZBTB35, ZBTB7A, ZC3H11A, ZC3H15, ZC3H7A, ZC3HAV1, ZDHHC20, ZFAND2A, ZFP36L2, ZFP91, ZFX, ZMPSTE24, ZNF367, ZNF597, ZNF622, ZNF644, ZNF655, ZNF800, ZSWIM6,
ZYX, ZZZ3

Decreased expression (1274):
AARSD1, AASDH, ABAT, ABCA2, ABCA7, ABCG4, ABHD4, ABHD8, ABL1, ACAD11, ACADS, ACOX3, ACTC1, ACVR1B, ACVR2B, ADAM22, ADAMTS10, ADAMTS19, ADAMTS7, ADAMTSL4, ADAT1, ADCK5, ADGRB2, ADGRL1, ADGRV1,
ADPRH, ADRB3, AFAP1L1, AFF3, AGAP2, AGBL2, AGBL5, AGGF1, AGO1, AGO2, AGRN, AHDC1, AHNAK2, AIRE, AKR7A2, ALAD, ALDH4A1, ALDOA, ALKBH7, ALOX5, ALPK3, ALX3, ALX4, AMIGO1, AMIGO2,
AMT, ANAPC2, ANGEL1, ANGPT1, ANKRD13D, ANKRD37, ANKRD6, ANKZF1, ANO8, ANTKMT, APBB1, APOBEC3H, ARAP3, ARFGEF3, ARHGAP19, ARHGAP22, ARHGAP28, ARHGEF10L, ARHGEF19, ARHGEF25, ARHGEF4, ARHGEF7, ARID3A, ARL2, ARMCX2,
ARPC1A, ARRB1, ARVCF, ASAP3, ASCL2, ASPG, ASPHD2, ASRGL1, ASTN1, ATAT1, ATP13A2, ATP5MC2, ATP5MF, ATP6V0E2, AURKB, AZIN2, B3GALNT2, B4GALNT4, BAHCC1, BAMBI, BANP, BATF3, BBC3, BBS1, BBS10,
BBS12, BCAM, BCL2L11, BCL2L12, BCL3, BCL7A, BCL9, BCORL1, BHLHA15, BICD1, BLACAT1, BLTP3A, BMERB1, BMF, BMP4, BMP7, BRAT1, BRD3, BTBD19, BTBD2, BUB1B, C11orf71, C14orf132, C14orf93, C19orf44,
C1orf159, C1orf198, C1orf226, C2CD3, C3orf70, C5orf15, C7orf25, CA14, CA3, CABP1, CACNA1A, CACNA1B, CACNA1H, CACNB1, CACNB3, CACNG4, CAD, CALCOCO1, CALCR, CAMK1G, CAMKK2, CAND2, CAPN15, CARD10, CASD1,
CASZ1, CBARP, CBFA2T2, CBX2, CBX5, CBX7, CCAR2, CCDC106, CCDC136, CCDC14, CCDC191, CCDC51, CCDC77, CCDC8, CCDC92B, CCNB2, CCND3, CCNG2, CCNJL, CD83, CDC42EP1, CDC42EP4, CDCA7, CDCA7L, CDH24,
CDH3, CDH8, CDK10, CDK5RAP2, CDKN1C, CDKN2D, CDON, CDS2, CDX1, CELF5, CELSR1, CELSR2, CENPT, CEP131, CEP250, CEP68, CEP78, CEP97, CERCAM, CERK, CERS4, CHCHD5, CHRD, CHRM4, CHRNA4,
CHST10, CILP2, CLDN3, CLDN4, CLPB, CLSTN3, CMIP, CNNM3, CNP, CNTFR, CNTROB, COL11A1, COL14A1, COL18A1, COL22A1, COL26A1, COL2A1, COL3A1, COL4A5, COQ9, CORO2A, COX6B2, CPNE1, CPT1C, CPZ,
CRELD1, CRMP1, CROCC, CSDC2, CSRNP3, CTC1, CTNND2, CUEDC1, CUL9, CUX2, CXorf58, CXXC5, CYB561A3, CYFIP2, CYP26B1, CYYR1, DAB2IP, DACH1, DACT1, DACT3, DAG1, DCAF4, DCAF7, DCAKD, DCHS1,
DCHS2, DCLK2, DCXR, DDAH2, DDC, DDIT4, DDR1, DDX11, DENND11, DENND2A, DENND4B, DERPC, DET1, DGKZ, DGUOK, DHRS3, DHX30, DIPK1B, DIXDC1, DKK2, DLEU7, DLG3, DLGAP4, DLK1, DLL3,
DLX3, DLX4, DMRT1, DMRTA2, DNA2, DNAH8, DNAJB5, DNAJC28, DND1, DNM1, DNMT3A, DPF3, DPYSL5, DRAXIN, DTNA, DTX1, DTX3, DUOXA2, DUSP22, DYNC2I2, DZIP1L, E2F2, ECHS1, ECI1, ECM1,
EDIL3, EDNRA, EFNA1, EFNA2, EFNA3, EFNB3, EFS, EID2B, EIF2D, ELL3, ELMO2, EME1, EML2, ENDOV, ENHO, ENKD1, ENO3, EPHA7, EPHB4, EPN3, EPOR, EPPK1, ERBB2, ERBB3, ERCC5,
ERFE, ESPL1, ESPN, ESRRA, ETFBKMT, ETNK2, EVA1B, EVC, EVPL, EXD1, EXOC3L2, EXOC3L4, EXOSC4, F11R, FADS2, FAM110A, FAM110D, FAM117A, FAM131A, FAM13A, FAM13C, FAM162A, FAM171A2, FAM181B, FAM193B,
FAM216A, FAM53B, FANCA, FANCE, FANCG, FARP1, FAT3, FBF1, FBN2, FBXL18, FBXL19, FBXL20, FBXL6, FBXL8, FBXO10, FBXO25, FBXO31, FBXW4, FBXW9, FCHO1, FCSK, FERMT1, FGD1, FGD2, FGD5,
FGF11, FIGN, FIGNL1, FIGNL2, FLOT2, FLYWCH1, FNDC4, FOXC2, FOXL2, FOXP4, FRAS1, FREM2, FRMD8, FSD1, FXYD1, FXYD6, FZD10, FZD2, FZD7, FZD8, GABRP, GAL3ST3, GAL3ST4, GAP43, GART,
GAS1, GATA2, GATA3, GATA5, GDF1, GFER, GFOD2, GGA3, GGT7, GINS2, GLI1, GLI2, GLI3, GLIS2, GLOD4, GLRB, GLRX3, GNB4, GNB5, GNPAT, GOLM1, GOT1L1, GPC1, GPC2, GPC3,
GPR153, GPR162, GPR173, GPR20, GPRASP1, GPRASP2, GPRC5C, GPRIN2, GPT2, GRAMD4, GREB1, GRHL2, GRHL3, GRHPR, GRIA4, GRIK5, GRIP1, GSE1, GSTT1, GTF2E1, GTF2I, GTF3C1, GTPBP2, GYS1, H1-0,
H1-10, HAGHL, HAND1, HAP1, HAPLN1, HARBI1, HAUS5, HDAC11, HDAC6, HDX, HEATR6, HEMK1, HEXIM2, HHIP, HIF3A, HIP1, HMBOX1, HMG20A, HMG20B, HMGCLL1, HMGXB4, HOMER3, HOMEZ, HOXA1, HOXA2,
HOXA3, HOXA4, HOXA5, HOXA7, HOXB1, HOXB13, HOXB2, HOXB3, HOXB4, HOXB5, HOXB6, HOXB7, HOXC4, HOXC5, HOXC8, HOXC9, HOXD1, HOXD4, HROB, HSD11B2, HUNK, HYAL1, HYAL2, ID3, IER2,
IER5L, IFT172, IFT80, IFT81, IGDCC3, IGDCC4, IGF2, IGFBP2, IGFBP4, IGFBP5, IGSF10, IGSF9, IGSF9B, IKZF2, IKZF4, ING4, INPP5E, INPPL1, INTS3, IP6K2, IQCC, IRF1, IRF6, IRGQ, ISYNA1,
ITM2A, ITPR1, ITPRIPL1, JADE2, JAG2, JAK3, JPH3, JPT1, JRK, KANK1, KANK2, KANK3, KCNA5, KCNA6, KCNC3, KCND1, KCNH2, KCTD15, KDM1A, KDM2A, KDM3A, KDM4B, KDM5B, KDM6B, KDM7A,
KIAA0586, KIAA1614, KIAA1671, KIAA1755, KIAA1958, KIF20A, KIF21B, KIF26A, KIF5C, KIF7, KLC3, KLHDC8B, KLHL23, KLHL25, KLHL26, KLHL42, KLHL7, KLHL8, KMT5C, KRT19, KRT7, KSR1, LAMA5, LAPTM4B, LBR,
LCK, LDB1, LDHA, LDHB, LHFPL2, LIMD2, LIX1, LLGL1, LLGL2, LMAN2L, LMNB2, LMNTD2, LMTK1, LMTK3, LOC728392, LRFN1, LRFN3, LRRC14, LRRC3, LRRC42, LRRC4B, LRRC61, LRRC75A, LTB4R2, LTBP4,
LYRM9, LZTR1, LZTS2, MAB21L3, MACROH2A2, MAP3K10, MAP3K12, MAP4K1, MAP4K2, MAPK12, MAPK13, MAPK8IP1, MAPK8IP3, MARCHF9, MARF1, MARK4, MAST3, MATN4, MAVS, MBLAC1, MCAM, MCAT, MCF2L, MCRIP1, MDC1,
MDFI, MDK, MECOM, MEGF6, MEGF8, MEIS1, MEIS2, MEST, METRN, METTL17, METTL26, METTL27, MEX3A, MEX3B, MFAP2, MFSD12, MGAT4B, MGAT5B, MIB2, MIEF2, MIF, MIGA2, MKNK2, MKRN3, MMP11,
MMP15, MMS19, MPND, MPP2, MPPED2, MRC2, MRNIP, MRPL45, MSI1, MSI2, MST1R, MSX1, MSX2, MTA1, MTCL2, MTMR4, MUTYH, MYH10, MYH7B, MYRF, NAA80, NACAD, NALCN, NARF, NAV2,
NBEAL2, NCAPD2, NCKAP1, NCKAP5L, NDE1, NDN, NDST1, NEK8, NEU3, NEURL1B, NFATC4, NGRN, NHSL2, NICN1, NICOL1, NIPSNAP1, NISCH, NKD1, NKX2-1, NKX2-5, NKX2-8, NLK, NME4, NMRAL1, NNAT,
NODAL, NOL4L, NOTCH1, NOTCH3, NOVA2, NPNT, NPR1, NR2F1, NR2F2, NR2F6, NRARP, NREP, NRTN, NRXN2, NT5DC2, NTHL1, NTN1, NUDT18, NUDT5, NUMA1, NUP210, NXN, NYAP1, OBSL1, ODAD1,
OGT, OPRL1, ORAI3, OXLD1, PABIR2, PABPC4L, PACC1, PACSIN1, PACSIN3, PADI2, PALD1, PALM, PANK2, PARD6G, PARM1, PATZ1, PAX6, PBX1, PBX2, PCBP4, PCDH1, PCDHA10, PCDHA2, PCDHGC4, PCLAF,
PCSK1N, PCYOX1L, PDE6D, PDGFB, PDK1, PDXP, PDZD4, PEBP1, PEG10, PELI2, PEX19, PEX6, PFAS, PGAM1, PGBD5, PGGHG, PGPEP1, PHACTR2, PHC2, PHETA1, PHETA2, PHF19, PIDD1, PIF1, PIGV,
PIK3IP1, PIK3R3, PIMREG, PITPNM1, PITX1, PITX2, PKDCC, PKM, PKN3, PKNOX2, PLA2G6, PLCB3, PLCD3, PLCH1, PLCXD1, PLEKHA2, PLEKHA7, PLEKHG2, PLEKHG6, PLEKHN1, PLK5, PLPPR3, PLSCR3, PLTP, PLXNA2,
PLXNA3, PLXNB1, PMM1, PNMA2, PNMA8B, PNMA8C, PNRC1, PODXL, POFUT3, POLD1, POLI, POLL, POLRMT, POU2F2, POU4F3, PPARD, PPCDC, PPFIA4, PPIL1, PPL, PPOX, PPP1R16A, PPP1R26, PPP1R35, PPP1R3B,
PPP1R3C, PPP1R3G, PPP1R9A, PPP1R9B, PPP2R2B, PRDM6, PRKD2, PRMT2, PRMT2IP, PROM1, PROSER3, PRPF40B, PRPH, PRPSAP2, PRR12, PRR36, PRRC2A, PRRC2B, PRRG3, PRSS36, PRTG, PSKH1, PSMB4, PSME2, PSMG3,
PSRC1, PTCH1, PTGIS, PTGR3, PTK7, PTN, PTP4A3, PTPRD, PTPRF, PTPRS, PTPRT, PTPRU, PTRH2, PWWP3A, PYCR3, PYGO2, QPRT, RAB11FIP3, RAB38, RAD51C, RAD51D, RAD54B, RARA, RARB, RARG,
RASL10B, RASSF10, RASSF2, RBCK1, RBP1, RCAN3, RCC2, RCCD1, RCOR2, RCSD1, REC8, RECQL5, REEP1, REEP2, REPIN1, RETREG3, RFX3, RFX5, RFX7, RGL2, RGL3, RGMA, RGP1, RGS11, RGS12,
RGS3, RGS5, RHBDF2, RHOB, RHOBTB1, RILPL1, RIN2, RNASE12, RNF122, RNF144A, RNF145, RNF169, RNF187, RNF207, RNF208, RNF43, ROR1, ROR2, RPA1, RPL22L1, RPL27, RPL35, RPP25L, RPRD1A, RPRM,
RPS14, RPS2, RTKN, RTKN2, RTL1, RTL6, RTN4RL1, RUBCN, RUVBL2, S1PR2, SALL2, SAMD10, SAMD12, SAMD14, SBK1, SCAND1, SCN2B, SCN3B, SCRIB, SCRN2, SCT, SCUBE1, SCUBE3, SDC1, SDK2,
SEC14L1, SEC14L5, SEMA3B, SEMA3F, SEMA4F, SEMA6B, SEMA6C, SENP7, SENP8, SEPTIN3, SEPTIN9, SERTAD3, SERTM1, SFI1, SFRP1, SGCE, SGSM2, SH2B1, SH2B2, SH2D3C, SH3BGR, SH3BP1, SHD, SHH, SHISA2,
SHISA3, SHISAL1, SIPA1, SIRT4, SIVA1, SKA2, SLC12A7, SLC16A12, SLC16A3, SLC1A3, SLC22A17, SLC25A23, SLC27A3, SLC2A4, SLC2A8, SLC37A2, SLC38A3, SLC40A1, SLC43A2, SLC4A3, SLC4A8, SLC5A5, SLC68A1, SLC7A4, SLC9A5,
SLIT3, SMAD3, SMAD6, SMO, SMTNL2, SMUG1, SMYD4, SNAP47, SNCAIP, SNN, SNTB2, SOCS3, SORL1, SORT1, SOX11, SOX12, SOX13, SOX15, SOX6, SPEG, SPRN, SPSB4, SPTB, SPTBN5, SRCIN1,
SRL, SSBP3, SSC5D, ST3GAL5, ST6GAL1, ST6GAL2, ST6GALNAC4, STAG3, STAT5B, STK26, STK36, STMN4, STOML1, STRA8, STRADA, STXBP4, STXBP6, SUFU, SUSD4, SVOP, SYNE4, SYNGAP1, SYNGR3, SYNM, SYNPO,
SYT11, SYT3, SZT2, TAF6, TAF6L, TAFAZZIN, TAP1, TARS2, TBC1D16, TBC1D8, TBX2, TBX4, TBXA2R, TCAF1, TCF19, TCF3, TCF7, TCP11L1, TCTN1, TDRKH, TEAD2, TEAD3, TEC, TENM3, TEP1,
TERT, TET1, TEX14, TFAP2B, TFAP2C, TFCP2, TFRC, TGIF2, THAP11, THAP2, THAP3, THBS3, THRA, THSD4, TIA1, TIMCC, TJP3, TKFC, TMCO6, TMEM108, TMEM131L, TMEM132A, TMEM132C, TMEM132E, TMEM143,
TMEM177, TMEM200B, TMEM205, TMEM229A, TMEM237, TMEM25, TMEM38A, TMEM74B, TMEM88, TMEM9, TMEM94, TMTC4, TMUB2, TNFAIP8, TNFRSF19, TNFSF9, TNNT3, TNRC6B, TOR4A, TP53BP1, TPGS1, TPI1, TPMT, TRABD2B, TRAPPC14,
TRERF1, TRIM32, TRIM45, TRIM46, TRIM56, TRIM7, TRIOBP, TRMT1L, TRO, TRPS1, TSC22D3, TSC22D4, TSEN34, TSEN54, TSHZ1, TSHZ2, TSLIG2, TSPOAP1, TSPYL1, TSPYL4, TSPYL5, TTC23, TTLL6, TTYH3, TUB,
TUBD1, TUFM, TWF2, TXNIP, UBAC2, UBE3B, UCK1, UCP2, UHRF1, UNC119, UNC119B, UNC13B, UNC5C, UNK, USF1, USP11, USP2, USP21, USP29, USP35, USP44, VANGL2, VARS1, VASH1, VEZT,
VPS37D, WASF1, WBP1, WDCP, WDR6, WDR86, WDR90, WFIKKN1, WHRN, WLS, WNT10B, WNT3, WNT5B, WNT6, WNT8A, WNT9A, WRN, WSCD1, WSCD2, WT1, XKR5, XNDC1N, XRCC1, XRCC6, XYLT2,
YDJC, YEATS2, YPEL1, YPEL3, ZBED3, ZBTB12, ZBTB3, ZBTB5, ZBTB7B, ZC3H6, ZC3H7B, ZCCHC18, ZCCHC3, ZDHHC18, ZER1, ZFAND1, ZFAND4, ZFHX2, ZFHX4, ZFP41, ZFP90, ZFR2, ZFYVE1, ZFYVE28, ZHX2,
ZIC1, ZKSCAN2, ZKSCAN4, ZKSCAN7, ZKSCAN8, ZMAT1, ZMAT3, ZMIZ1, ZMYM3, ZMYND8, ZNF205, ZNF219, ZNF239, ZNF250, ZNF287, ZNF316, ZNF358, ZNF362, ZNF385A, ZNF423, ZNF428, ZNF444, ZNF473, ZNF483, ZNF512,
ZNF516, ZNF521, ZNF532, ZNF536, ZNF541, ZNF608, ZNF618, ZNF629, ZNF687, ZNF688, ZNF692, ZNF710, ZNF750, ZNF76, ZNF768, ZNF775, ZNF8, ZNF839, ZNF853, ZNF865, ZRANB3, ZSCAN2, ZSCAN20, ZSWIM3

Study: GSE179002
Link: https://rummageo.com/term-search?q=GSE179002
